# CPC018 NPC 24H-nomegestrol acetate-10.0

Organism: Homo sapiens
Source: Enrichr library LINCS L1000 Chem Pert
Set type: genes differentially expressed after treatment with a drug or compound
Resource: https://clue.io/

Up-regulated or higher (45):
MCM3, ZPBP, HNRNPL, ZNF93, ZNF79, ZNF84, ZNHIT1, ZNHIT6, POLR1HASP, JPT2, ZNRF4, FOXG1, CFLAR, LMO4, CDC5L, VAT1, FFAR2, UFM1, LPAR2, BAX, FAM163A, ZSCAN12, IFNA2, CORO1A, ZRSR2,
ARHGAP25, ZNF783, PMM2, ZZEF1, YJU2, CD6, BRD4, CYP3A43, ZYX, ARHGAP15, CHI3L1, ZNF839, ZSCAN16, ACTL8, ZNHIT3, TSPAN4, NR0B1, ALDH3A2, SLC5A6, ZP2

Down-regulated or lower (42):
LARP1, LAMB4, ZXDB, ZXDC, MOG, RB1, NUDT21, P2RY13, COL4A3, ARSD, GNL3L, ZNF407, ZWILCH, ZKSCAN5, TAFAZZIN, TMEM59L, PARP1, P4HA2, NRIP1, ABCE1, NPRL3, PRDM2, GMFB, TCF12, MEAK7,
CYP1A2, ZNF821, BTF3P11, CCND2, TBC1D1, ITGA2, SEC23A, ZNF83, LAMP2, HNRNPA3, TMT1A, IL16, CDC42EP4, ODR4, BNIP3, BIRC5, ZWINT
